TCN1
Homo sapiens, Harmonizome dataset LINCS L1000 CMAP CRISPR Knockout Consensus Signatures

transcobalamin I (vitamin B12 binding protein, R binder family). This gene encodes a member of the vitamin B12-binding protein family. This family of proteins, alternatively referred to as R binders, is expressed in various tissues and secretions. This protein is a major constituent of secondary granules in neutrophils and facilitates the transport of cobalamin into cells. [provided by RefSeq, Jul 2008] (NCBI Entrez Gene Database, 6947)

Link: https://ncbi.nlm.nih.gov/gene/6947
Set type: gene perturbation
Association: gene-gene associations by differential expression of gene A following perturbation of gene B
Measurement: gene expression by L1000 assay

Increased expression (250):
XIC, DNAJA3, IFI27, DKK1, SFRP1, AMIGO2, POLG2, KRT7, SAMD4A, TNFSF10, BEX1, COL15A1, TGFBR2, IFI6, VCL, NEAT1, TM9SF3, TFAP2C, RASSF2, EIF2S3, PEG10, RGS5, HSPB8, PEG3, TENT5A,
GNAS, PRNP, PDGFC, ARHGEF3, EIF5A, TESC, SPINK2, CAMK2N1, MGP, ANXA1, SERPINA5, SCGB2A2, SRPX, HSPA1A, RFTN1, FEZ1, MYOF, NPIPB3, EPCAM, ISG15, TICAM1, OGN, SLC24A3, FRY, PSAP,
CAV2, GOLGA8A, GABRP, IGF2BP3, ARHGAP29, IRS2, LGALS3, DMD, ENPP2, MXRA5, CX3CR1, ENTPD1, HHEX, TJP2, TNFSF4, NID1, ITIH5, AQP1, GTF2H2B, TACSTD2, ABAT, LHFPL6, FGF13, IER5, MKNK2,
RAB29, NT5E, AREG, AKAP12, PNMA8A, EDN3, IGF1, CAV1, RELB, OXTR, FXYD3, ASAP1, CADM1, SCGB2A1, ZBED2, CCNG2, GSN, TM4SF4, MGST3, PTHLH, SCGB1D2, SETD5, NPY1R, PKD1P1, DIO2,
NCALD, MT1F, OSBPL10, DLK1, RBMS1, UBE2H, AZGP1, HTR2B, MCL1, ELF5, MT2A, THBS2, SLC30A1, CA2, SPARC, A2M, RAB11FIP1, LMO2, MT1E, ROPN1B, SOX9, PROM1, MGLL, MIR22HG, HSPA6,
KRT81, PLIN2, RPS26, PTK2, ARHGEF40, IFIT1, ERAP2, OLFML2A, RNF128, DDX17, CDH3, ELF1, TBX3, COG7, EFHD1, HAL, SELE, HSP90AB1, KRT23, LGALS3BP, CD93, RSRP1, CX3CL1, OFD1, PHLDA1,
AMOTL2, ADAMTS5, AHR, TSPAN13, NLRP2, TSC22D2, JAM2, IL13RA2, NFIB, IFI44L, EHD3, SOBP, MX2, SEC62, GULP1, MAP3K7CL, CDH1, HSP90B1, SIRPA, SEC14L1, MT1H, CXCL10, DCBLD2, BAD, SERPINB9,
MAOB, ZNF512B, NOTCH2NLA, HOPX, ALDH1A1, PIK3CD, TOX, GALNT7, GOLGA8H, KRT17, EGR1, PBX1, ZMAT3, MAMLD1, ZNF83, EPS8, ATG3, SULT1C2, EGR2, PCSK5, MX1, HECA, MFAP5, NLGN4X, ELOB,
SNX11, ZNF654, GNS, KIAA0040, COL4A2, SGCE, CNOT4, CDIPT, TNFRSF10B, PTGIS, HSPA5, EIF5B, PDE8B, BFAR, CARHSP1, UBA1, UTRN, ABLIM1, RAD23B, ARHGEF7, SERTAD2, MAGED2, HSD17B2, RBBP7, LIPG,
SOX4, TFPI2, RNASET2, TPTE, SDC4, FHL2, AHNAK, BCL6, SLC6A14, CASP2, CSAD, PPA1, FNDC3B, LMCD1, SNAP25, VWF, COL5A2, CLEC2D, TNS3, NPIPA1, ZYX, CTNND2, PELI1, TRIM22, CSRP3

Decreased expression (249):
RPS4Y1, EIF1AY, KDM5D, CHI3L1, FAM171A1, S100A9, S100A8, LCN2, GLOD4, CA12, TIMM22, DDX3Y, RPA3, CYP1B1, MMP12, DNMT3A, CRYM, AQP3, EPHB2, G0S2, ALOX5, PRUNE2, HLA-DQA1, EMP3, ARPP19,
MAP7, STEAP1, LGR5, DHCR24, NUSAP1, SIRT3, SRGN, LEFTY1, TMEM45A, CHEK2, S100A2, TPSAB1, MYB, REG1A, RARRES2, ADI1, ALDH3A1, MAP3K5, AQP9, PI3, IMPA2, HSD11B1, NELL2, TBC1D16, LACTB2,
HP, PHYH, CCL20, PFKL, NVL, P3H2, SPRY2, CXCL8, FADS1, DACH1, NPY, CLCA1, USP7, YBX3, ALDH2, SUMO3, ATP10B, PIMREG, SIX2, DCK, AK1, IFITM2, MAD2L1, SLC39A8, NNMT,
UAP1, REG3A, ENO2, PSD3, GPX2, NNAT, REG1B, CALML3, KDELR2, IL7R, COXFA4L2, SPINK4, SPINK5, CD2, NEBL, CD177, MUC2, MSRB2, DBF4, IFT46, CSGALNACT1, CD9, PLA2G2A, BIN1, POLE2,
TARDBP, ATP2A3, CST7, MB, APOC1, H2AX, HMGB1, IL7, CD8A, MYCL, BCL11A, GSTA4, PTP4A2, SSBP3, FBXO3, H1-0, GSAP, ZDHHC4, NSL1, MZB1, ARHGEF12, RGS1, LSM5, IFITM3, PRR7,
ITGAE, LRFN4, DEFA6, SDC2, SRD5A1, DUSP1, MDK, OIP5, TNFAIP6, RNASE6, SLC7A8, GCA, ZDHHC13, SLC37A4, TMEM231, OLFM1, RTN3, FGGY, USP9Y, HMGB3, SELENBP1, NOX1, FPR1, PLBD1, SIGIRR,
MBD1, CIT, MTRR, TECR, MIOS, YME1L1, SLAMF7, SCD, PUF60, HSPA14, CD40, C1QB, PCOLCE, LYZ, SRSF3, HMGB2, CCNA2, CCNF, CPA3, CCL13, NBL1, H1-10, DNASE1L3, ITGB3BP, EPHB6,
SLCO4A1, VRK1, CXCL14, DLGAP5, BIRC5, CDX1, CHKB, AGAP1, AIMP1, ACVR2A, MMP3, GINS2, VBP1, GLUL, BMI1, NTS, WTAP, DMBT1, TMEM14B, RNF43, EPHX1, PGGHG, TPM4, PLGRKT, EXPH5,
COMP, CACNA1A, ACTC1, FXYD2, DPEP1, FLNC, ALDH3A2, ACSL5, JCHAIN, TXNDC9, FCGBP, CD69, TMEM38B, POLD2, PSRC1, COQ8A, DSCC1, COMMD3, OLFM4, INSIG1, GCHFR, IFRD2, ADAMDEC1, PENK, LYPLA1,
NUDT1, RARRES1, POLB, LYRM1, TRIM29, EMP2, MPP1, DPAGT1, KRT20, SERPINI1, RBM14, LTF, PRR16, POMZP3, CEP15, FGFR3, IRX5, ATF1, ECI2, SPOCK2, CASD1, TDO2, HSD11B2, SRPK2
